Gene list: Saquinavir-1500 mg/kg in CMC-Rat-Kidney-1d
Species: Rattus norvegicus
Database: Enrichr library DrugMatrix
Set type: genes differentially expressed in rat or human cells and tissues after a compound
Resource: https://ntp.niehs.nih.gov/drugmatrix/

Up-regulated or higher (294):
Atp6v0b, Trappc5, Vps51, Eif3g, Rpl12, Proc, Asic3, Yipf1, Nomo1, Mpst, Ctsl, RGD1564906, Apoe, Gbe1, Bud31, Son, Cisd2, St3gal6, Ptgds, Lamtor2, Cope, Ndufb5, Dph3, Cd74, Gal,
Pgcka1, Calml4, Cideb, Nr1h4, RGD1563521, Gsta2, Tagln2, Naxd, Manbal, Ren, Esd, Diaph1, Dpp7, Fcgrt, C7h8orf82, Psmb10, Cotl1, Nfib, Fbxw5, Rps6, Etfb, Cox19, Fn3k, Gadd45gip1, Prodh2,
Park7, Sat2, Pitpnb, Gda, Khk, Paxx, Dalrd3, Glb1, Hrg, Sertad1, Klf9, Fuom, Psmd4, Ndufa5, Hmga2, Eef2, Sars1, Mbd3, Inhbe, Tnpo3, Dus1l, Rrp7a, Bnip3l, Slc25a25, Rbis,
Acads, Slc6a8, Acadvl, Ethe1, Haao, Gmppa, Rnaset2, Uap1l1, Tcea3, Ndufa10l1, Med1, Rabl6, Akr7a3, Amigo3, Psmc2, Folr1, Rbp1, Nat8f3, Ip6k1, Akr1a1, Cops4, Dst, Ctsf, Bsg, Wfdc2,
Cln6, Lamp1, Cnppd1, Slc4a4, Usp2, Tmem38a, C5h1orf210, Tst, Tubb4b, Ephx2, Rarres2, Use1, Stmn1, Dync1li2, PTHR1, Acsm2, Alad, Glod5, Nudt16l1, Wdfy1, Glul, Palm2akap2, Tyrobp, Nop53, Mrps16,
Ppp1ca, Hddc2, Grhpr, Xylb, Hexa, Prelid1, Slc17a5, Slc22a18, Bcr, Pkig, Slc22a1, Dusp11, Tarbp2, Espn, Dnlz, Urod, Zeb1, Ibsp, Lhpp, Nr2f2, Fxyd2, Vamp5, Banf1, Poll, Sdhb,
Psma4, Mif, Nptxr, Polr2i, Ncln, Macrod1, Pmvk, Laptm4b, Eef1b2, Mrps11, Stard10, Cops6, Ubl4a, C13h1orf115, Lman2l, Arhgef12, Fgf9, Mrpl28, Krt7, Atp13a1, Aldh16a1, Pxmp4, Kifap3, Abcb6, Comtd1,
Popdc2, Nit1, Thap3, Cfap20, Tmem176a, Mrpl30, Psme1, Prlr, Sparc, Glyatl2, Dnajc15, Anpep, Pfdn1, Cuta, Atp1b1, Uqcc2, Nme2, Ldhd, Atrnl1, Erp29, Tmem256, Ca2, Mpnd, Tacr1, Ntmt1,
Cops9, Mrpl16, Ezr, Med25, Acss2, Tmem147, Itpa, Tsc22d4, Msrb1, Pcbp4, Fahd2a, Rps15, Ctdsp1, Gstp1, Dynll2, Tbca, Babam2, Pbld1, Taldo1, Nudt14, Fuca1, Ncoa1, Gnmt, S100a16, Abhd14a,
Adora3, Gc, Acp2, Ttc1, Tff3, Anapc5, Pecr, Bdh2, Rnf19a, Scnm1, Rps20, Smad5, Mrpl42, Ankmy2, Babam1, Cib1, Tnfsf12, Psmc4, Ythdf1, Exosc5, Dcxr, Trappc1, Mrps35, Echdc2, Churc1,
Rab11fip5, Cisd3, Tcp1, Sdf4, Plbd2, Copz1, Rcor1, Ndufs7, Plaa, Tns1, Mmp9, Srrm2, Nlgn2, Mrps5, Utp3, Atp2b1, Ppfia4, Agpat1, Mmp2, Ddx24, Pacc1, LOC100125365, Sert1, Rps11, Osgin1,
Add3, Mrps24, Mrpl45, Ndufa3, Zfand6, Lman1, LOC682217, Gss, Clpp, Prxl2b, Dnpep, Pmpca, Hspa8, Ppp1r1a, Kcna2, Atp6v0e2, Bend5, Timm13, Slc19a1

Down-regulated or lower (306):
Aadat Abhd14b Acadm Acox1 Acsl3 Acsl4 Acta2 Acy1 Adi1 Adss2 Auh Agxt2 Ahcy Aifm1 Ak3 Akr1b1 Aldh6a1 Amacr Anp32e Anxa1 Anxa5 Apoo Arf4 Aspa Atp5mc1
Atp5mc2 Atp5mc3 Atp5pb Atp5po Atp6ap2 Bckdhb Bckdk Bkgd Bola3 Bpnt1 Bri3 Btbd1 Bzw1 C1h11orf58 C1qbp Calb1 Calm2 Calm3 Cand1 Canx Cbr4 Ccdc47 Ccni Cd63 Cdc42
Cdc50a Cdh1 Cdo1 Cept1 Ces1c Cfl1 Chmp5 Chpt1 Cltc Cltrn Cmpk1 Cnn3 Coa5 Col4a1 Col4a5 Comt Copa Cox5a Cox7b Cp Cpeb4 Cpq Crtap Cryab Crym
Cs Csrp1 Cstb Cth Cubn Cyb5a Cycs Cyp4a8 Dcn Ddc Defb1 Degs1 Dek Dhtkd1 Dio1 Dlat Dpp4 Dsp Dstn Dusp3 Dusp7 Echs1 Eci3 Egf Eif4a1
Enpep Epcam Etnk1 Fahd1 Fbln5 Fbp1 Fbxl5 Fbxw11 Fh Fmc1 Fmo3 Fth1 G0s2 G6pc1 Galnt11 Gatm Gclc Gclm Gdi2 Gnpnat1 Golga7 Gsr Gstt3 Hadhb Hao2
Hibadh Higd2a Hipk1 Hmgb1 Hnmt Hnrnpf Hnrnpk Hp1bp3 Hprt1 Hsbp1 Hsd11b2 Hspa5 Hspe1 Iah1 Igfbp5 Isyna1 Itm2c Ivns1abp Kat2b Kdelr2 Kiaa1191 Pnp Lactb2 Lamp2 Lamtor1
Ldha Ldhal1 Ldhb Lmbrd1 LOC302085 LOC685548 Lrp2 Lyz2 Mal2 Manba Map4k3 Marchf6 Mat2b Mccc1 Mcee Mdh2 Me1 Mpc1 Mrfap1 Mrpl17 Mrpl53 Mtch2 Myh9 Ndfip1 Ndrg1
Ndufv2 Nedd4 Nek7 Nherf1 Nid2 Nipsnap1 Nit2 Nlrp6 Nnt Npm1 Nudt4 Nudt7 Osbpl9 Ostf1 P4hb Pah Pcbp1 Pck1 Pdia3 Pdzk1ip1 Pgam1 Pgk1 Pgrmc1 Phb2 Plekhb2
Pnrc1 Pnrc2 Pole4 Polr2g Ppfibp1 Ppp1cb Ppp1cc Ppp2ca Ppp2r1b Prdx1 Prdx2 Psma1 Psmd2 Psph Pts Pttg1ip Rab29 Rack1 Ran Rbm39 Rfk RGD1565157 RGD1565889 Rheb Rida
Rmnd5a Rnf5 Rpl10 Rpl23 Rps10 Rpsa Rraga RT1-Da S100a4 Samm50 Sccpdh Sdcbp Sdhd Selenof Selenop Septin2 Serp1 Slc22a12 Slc25a3 Slc25a30 Slc27a2 Slc31a2 Slc37a4 Slc38a2 Slc3a1
Slco1a1 Smim7 Smpd1 Snrpel1 Snx2 Snx3 Snx6 Sostdc1 Spag9 Spcs3 Spp1 Sptbn1 Srsf11 Srsf5 Stat3 Stradb Sub1 Suclg1 Sult1c2a Sypl1 Tagln Tceal9 Tfrc Tgoln2 Timm23
Tjp1 Tm9sf2 Tmbim6 Tmed2 Tmed7 Tmem14c Tmlhe Tpm4 Tpt1 Tram1 Trir Tsc22d1 Tspan12 Txn1 Txndc12 Txnip Uba2 UGT1A6 Umod Upb1 Uqcrc2 Uqcrh Uso1 Vdac2 Vps29
Wls Ybx1 Ythdf3 Ywhah Zfp36l1 Zfp36l2
